# BRD-M16762496_S1205_A549_6.0_h_10.0_um

Organism: Homo sapiens
Source: Harmonizome dataset LINCS L1000 CMAP Signatures of Differentially Expressed Genes for Small Molecules
Set type: small molecule perturbation
Association: gene-small molecule associations by differential expression of gene following small molecule perturbation
Measurement: gene expression by L1000 assay

Increased expression (59):
1060P11.3, THY1, RGS5, RUBCNL, FLT1, PBX3, COX7A1, AEBP1, COL1A2, APBB2, EIF5A, SCPEP1, GASK1B, MAN1A1, MMP9, MXRA5, CRABP2, BSG, MEF2C, TIMP3, GAS6, MME, SULF1, VTCN1, PDLIM3,
STC1, ZNF91, CHGB, VEGFA, ST6GALNAC5, YWHAE, STS, RARRES2, PTN, CKB, PLVAP, SFRP4, ZSCAN18, IFITM3, OSBPL10, PI4KA, DKK3, NR1H2, TMEM158, SCNN1A, COL11A1, ENPP2, PLXND1, COL3A1, COL8A2,
TPM2, TMEM259, THBS2, IFITM1, KCNJ2, NUCB1, BLNK, CHI3L1, SCG2

Decreased expression (132):
- TFB2M (transcription factor B2, mitochondrial)
- SCAF8 (SR-related CTD associated factor 8)
- RNMT (RNA guanine-7 methyltransferase)
- NXT1 (nuclear transport factor 2 like export factor 1)
- CYP1B1 (cytochrome P450 family 1 subfamily B member 1)
- ESF1 (ESF1 nucleolar pre-rRNA processing protein)
- ARL6IP1 (ARL6 interacting reticulophagy regulator 1)
- STOM (stomatin)
- DNAJB1 (DnaJ heat shock protein family (Hsp40) member B1)
- LYZ (lysozyme)
- IER3 (immediate early response 3)
- HSPH1 (heat shock protein family H (Hsp110) member 1)
- MSH6 (mutS homolog 6)
- RRS1 (regulator of ribosome synthesis 1)
- SMAD3 (SMAD family member 3)
- HSPA1A (heat shock protein family A (Hsp70) member 1A)
- RIOX1 (ribosomal oxygenase 1)
- SFN (stratifin)
- HMOX1 (heme oxygenase 1)
- NET1 (neuroepithelial cell transforming 1)
- NFIB (nuclear factor I B)
- AKR1B1 (aldo-keto reductase family 1 member B)
- FABP5 (fatty acid binding protein 5)
- CXCL8 (C-X-C motif chemokine ligand 8)
- CXCL2 (C-X-C motif chemokine ligand 2)
- GPRC5A (G protein-coupled receptor class C group 5 member A)
- PLK1 (polo like kinase 1)
- TLE1 (TLE family member 1, transcriptional corepressor)
- AQP3 (aquaporin 3 (Gill blood group))
- PHLDA1 (pleckstrin homology like domain family A member 1)
- TGIF1 (TGFB induced factor homeobox 1)
- KEAP1 (kelch like ECH associated protein 1)
- CHORDC1 (cysteine and histidine rich domain containing 1)
- NCK1 (NCK adaptor protein 1)
- DUSP5 (dual specificity phosphatase 5)
- RNASET2 (ribonuclease T2)
- MARCKS (myristoylated alanine rich protein kinase C substrate)
- PLAGL2 (PLAG1 like zinc finger 2)
- CXCL1 (C-X-C motif chemokine ligand 1)
- MCL1 (MCL1 apoptosis regulator, BCL2 family member)
- KIF2C (kinesin family member 2C)
- SLC20A1 (solute carrier family 20 member 1)
- MAPK1IP1L (mitogen-activated protein kinase 1 interacting protein 1 like)
- ISG20L2 (interferon stimulated exonuclease gene 20 like 2)
- COIL (coilin)
- NRIP1 (nuclear receptor interacting protein 1)
- KRT10 (keratin 10)
- RPP25 (ribonuclease P/MRP subunit p25)
- SRGN (serglycin)
- ID2 (inhibitor of DNA binding 2)
- MAK16 (MAK16 homolog)
- CXCL14 (C-X-C motif chemokine ligand 14)
- AKR1C3 (aldo-keto reductase family 1 member C3)
- YTHDF1 (YTH N6-methyladenosine RNA binding protein F1)
- SACS (sacsin molecular chaperone)
- TBP (TATA-box binding protein)
- RPL36AL (ribosomal protein L36a like)
- TSC22D2 (TSC22 domain family member 2)
- AKR1C1 (aldo-keto reductase family 1 member C1)
- NUP62 (nucleoporin 62)
- ANXA3 (annexin A3)
- MPHOSPH10 (M-phase phosphoprotein 10)
- SERPINB5 (serpin family B member 5)
- BUB3 (BUB3 mitotic checkpoint protein)
- CDC25A (cell division cycle 25A)
- TXNDC9 (thioredoxin domain containing 9)
- DDIT4 (DNA damage inducible transcript 4)
- TNPO1 (transportin 1)
- IGF1R (insulin like growth factor 1 receptor)
- CCL2 (C-C motif chemokine ligand 2)
- WIPF2 (WAS/WASL interacting protein family member 2)
- NOP16 (NOP16 nucleolar protein)
- POLE2 (DNA polymerase epsilon 2, accessory subunit)
- IDI1 (isopentenyl-diphosphate delta isomerase 1)
- BASP1 (brain abundant membrane attached signal protein 1)
- EIF5B (eukaryotic translation initiation factor 5B)
- RPP38 (ribonuclease P/MRP subunit p38)
- RAE1 (ribonucleic acid export 1)
- USP22 (ubiquitin specific peptidase 22)
- PLAC8 (placenta associated 8)
- AKR1C2 (aldo-keto reductase family 1 member C2)
- HBB (hemoglobin subunit beta)
- RRP1B (ribosomal RNA processing 1B)
- CREBBP (CREB binding lysine acetyltransferase)
- CHSY1 (chondroitin sulfate synthase 1)
- FASTKD5 (FASTK mitochondrial RNA regulator 5)
- SUV39H1 (SUV39H1 histone lysine methyltransferase)
- NUP98 (nucleoporin 98 and 96 precursor)
- AURKA (aurora kinase A)
- KIF2A (kinesin family member 2A)
- CACYBP (calcyclin binding protein)
- NFKBIA (NFKB inhibitor alpha)
- SGK1 (serum/glucocorticoid regulated kinase 1)
- PRNP (prion protein (Kanno blood group))
- PRPF4 (pre-mRNA splicing tri-snRNP complex factor PRPF4)
- CCNA2 (cyclin A2)
- YTHDF2 (YTH N6-methyladenosine RNA binding protein F2)
- TSKU (tsukushi, small leucine rich proteoglycan)
- MYC (MYC proto-oncogene, bHLH transcription factor)
- DUSP4 (dual specificity phosphatase 4)
- RGS2 (regulator of G protein signaling 2)
- FOSL1 (FOS like 1, AP-1 transcription factor subunit)
- SLC75A1 (solute carrier family 75 member 1)
- ALDH3A1 (aldehyde dehydrogenase 3 family member A1)
- UTP3 (UTP3 small subunit processome component)
- CDC25B (cell division cycle 25B)
- PLK2 (polo like kinase 2)
- ID1 (inhibitor of DNA binding 1)
- CCDC59 (coiled-coil domain containing 59)
- THBS1 (thrombospondin 1)
- TIPARP (TCDD inducible poly(ADP-ribose) polymerase)
- SERPINB3 (serpin family B member 3)
- CDCA4 (cell division cycle associated 4)
- TSPYL5 (TSPY like 5)
- PTX3 (pentraxin 3)
- IMP3 (IMP U3 small nucleolar ribonucleoprotein 3)
- TXLNA (taxilin alpha)
- CDKN1B (cyclin dependent kinase inhibitor 1B)
- LIPT1 (lipoyltransferase 1)
- GRWD1 (glutamate rich WD repeat containing 1)
- GABPB1 (GA binding protein transcription factor subunit beta 1)
- FOXJ3 (forkhead box J3)
- TGFBR2 (transforming growth factor beta receptor 2)
- PDGFA (platelet derived growth factor subunit A)
- AKR1B10 (aldo-keto reductase family 1 member B10)
- BAG3 (BAG cochaperone 3)
- GEMIN4 (gem nuclear organelle associated protein 4)
- TBPL1 (TATA-box binding protein like 1)
- TM4SF1 (transmembrane 4 L six family member 1)
- WDR82 (WD repeat domain 82)
- DKK1 (dickkopf Wnt signaling pathway inhibitor 1)
- DDX10 (DEAD-box helicase 10)
